# IL6R

Organism: Homo sapiens
Source: Harmonizome dataset LINCS L1000 CMAP CRISPR Knockout Consensus Signatures
Set type: gene perturbation
Association: gene-gene associations by differential expression of gene A following perturbation of gene B
Measurement: gene expression by L1000 assay

interleukin 6 receptor. This gene encodes a subunit of the interleukin 6 (IL6) receptor complex. Interleukin 6 is a potent pleiotropic cytokine that regulates cell growth and differentiation and plays an important role in the immune response. The IL6 receptor is a protein complex consisting of this protein and interleukin 6 signal transducer (IL6ST/GP130/IL6-beta), a receptor subunit also shared by many other cytokines. Dysregulated production of IL6 and this receptor are implicated in the pathogenesis of many diseases, such as multiple myeloma, autoimmune diseases and prostate cancer. Alternatively spliced transcript variants encoding distinct isoforms have been reported. A pseudogene of this gene is found on chromosome 9.[provided by RefSeq, May 2011] (NCBI Entrez Gene Database, 3570)

Increased expression (250):
RPS4Y1, CASP10, ZNF589, RAMP1, KDM5D, EIF1AY, ADI1, AKR1C3, TFPI, GREB1, CYP1B1, FBP1, SERPINF1, MLPH, LPAR6, MME, MAFB, MS4A6A, MAOA, ACP3, DPYD, NTS, NEFH, SERPINB6, LMO3,
RNASET2, CHP1, CMAHP, ICAM2, PLN, NPY1R, TXNDC9, SLC15A2, RGS10, ALOX15B, GMPR, EMP3, STEAP1, KLK2, ABCG2, KLK3, PRDX4, APOC1, PRKACB, IGF1, COLEC12, DPP4, NVL, PAGE4, SORD,
DEGS1, ALCAM, NCAPD3, COL6A3, SAR1B, SLC39A8, ARHGAP6, HOPX, PHLDA2, MS4A4A, SIDT2, GNA14, CNN1, ESR1, TRIB2, MMP7, TBC1D9, ENO2, DES, CD38, OLFML3, MYH11, NANOG, LGALS13, LIPT1,
CEP15, SELENOW, FRMD4B, NUDT11, CUX2, FCGR2B, TIMM9, GPRC5A, ZNF217, CRYBG1, DCXR, TSPAN8, AOC1, CTSH, DPM3, KCTD12, RRAS, EAF2, NEDD9, DDX10, CDH1, DAPK1, DMXL1, ACP5, RNASE6,
ZDHHC4, CHRDL1, SFTPA2, PRR7, TMPRSS2, IL1R1, PARM1, TMEM14B, NAAA, GPX2, ECM2, PAPSS2, RLN1, LY86, RPA3, ADIRF, CPVL, HMGN4, CD86, CDC42EP4, RAB20, ANXA4, NPRL2, SMS, BCHE,
CCR2, LST1, TNFSF13, TSPAN7, DDX3Y, SOCS1, HNMT, SEMA3C, RNF144A, SLC5A6, AMIGO2, SLC47A1, MUC4, BHLHE41, NANS, TNFSF10, LRP4, SIVA1, PDZRN3, MX2, SLC6A8, NDNF, MOXD1, LPCAT1, TMEM158,
PAK1IP1, TMEM100, DMBT1, SERPINA1, CLEC7A, THBS1, CCRL2, TADA2A, MCCC2, MSLN, IGFBP5, TARP, FKBP1B, MCUB, MT1G, PREB, CD300A, AXL, DCLK1, RRAS2, OSR2, CETN2, PPP2R3C, EPCAM, MYBPC1,
FRZB, COX7A1, CHN2, SUCLA2, TSPAN1, OGFOD3, TGM2, MRPL57, RSBN1, BATF3, CAPG, TJP2, LDB2, PELI2, NKX3-1, ELF3, NR1H2, COL1A2, FCRL2, SKIC8, CAV1, GSTT1, GSTO1, HERC5, TFF1,
RNH1, DNASE1L3, CEACAM6, MMP12, NOTCH2, DIP2C, AIF1, NPAS2, NQO2, SPINT2, FBXO28, SLC25A11, PRKCA, SLC19A2, ZCCHC24, CRIP1, MDK, SEC24A, SAMSN1, DPYSL2, TCEAL2, SCUBE2, ANOS1, RFC3, DPYSL3,
MALL, ZNF185, FCGR2A, ARL4A, BMPR1A, PDLIM3, TIMM8B, CAMK2N1, MEIS2, SRPX, ZW10, CHST15, LOXL1, PYGB, RBM47, ACTG2, CD93, VAV3, SFTPC, COL14A1, FXYD3, RELB, GRAMD4, PYCARD, RARRES1

Decreased expression (249):
XIC, PEG10, CA2, KRT14, GNAS, GOLGA8A, SGCE, NFKBIE, RCAN1, SIRT3, GSTA1, KLF6, PROM1, SLC38A1, S100A2, EREG, G0S2, MMP9, PXDN, CRABP2, AUTS2, CHI3L1, OXA1L, ASPH, ITGA6,
MAP7, KRT17, TNFAIP3, BMP2, CDKN1A, TMEM45A, STK10, DNAJA1, GOLM1, LOX, H1-0, ZNF281, GGH, BTG1, HMGCS2, TCF4, TRIB3, GTF2I, TUBA4A, RGCC, SERPINB5, RGS1, DUSP2, MEF2C, AMPD3,
KRT16, MCL1, BTG3, FABP4, FGF9, RTN4, DDX21, GOLT1B, SDC2, KRT6B, PAX5, JMJD6, DSC2, HSPA5, AZU1, CTSA, RASGRP1, IKBKE, MAN2A1, MSL1, CRISP3, HSPA4L, IL7R, ASXL1, CCR7,
NUSAP1, LIMA1, CLIP2, FRS2, HSPA1A, HBEGF, AREG, PPP2R5E, SCARB2, PHACTR2, ASNS, TPBG, PLAGL1, AGT, CHD7, CXCL8, ZNF711, FBN2, TENT5A, SOX9, CD59, CCN2, S100A8, CLEC2D, GARS1,
COL2A1, DSP, CTSZ, ATF3, FADS3, SPRR1B, PPP1R15A, STIP1, GAREM1, CXCL10, GSK3B, UCHL1, NPTX2, SOX11, BRD2, RGS16, POU4F1, TRAM1, MAP1LC3B, PILRB, OLFML2B, NBPF10, MAPK6, HSPA9, KLF9,
SLC7A6, DLG1, COL11A1, EXOC5, STC2, KRT5, CXCL1, MYO1B, GADD45A, MYH9, LIMK2, H2BC12, ARHGEF40, KRT23, ELANE, CCNA2, DUSP10, DNAJA3, RASGRP3, KIF5B, ADAM10, ETS2, USP47, PUF60, MAGEA3,
HNRNPA1, ACTN4, SH3BGRL3, SIK1, PI3, GREM1, KDM5A, MET, CTSG, SIRPA, CD72, HNRNPA0, GNA11, FNDC3B, MFAP3L, ZMYND8, FOXD1, AKR1B10, FCMR, PFKFB3, CUL1, ID2, MARCHF6, RTL8C, SPRR1A,
NDE1, SLC2A5, SPATA20, EHHADH, RFTN1, YRDC, IKZF1, IRX5, EIF6, MCM2, RHOBTB3, TOX, ASPN, CD34, RAN, RRAGD, HLA-DRA, KIF2A, TOB1, MMP2, FLT3, KRT6A, SMURF1, CDC42, SCAF11,
TTR, RGS3, SPINK1, SMARCA1, CREBZF, PPM1H, PGBD5, MEF2A, STK17A, YIPF5, SLC2A3, GPC3, KLHL9, BBOX1, NNT, IDI1, FMO2, ITPKB, KPNB1, NEAT1, GPX3, INHBA, DOCK9, TSPAN6, CHD4,
GABPA, ASAP1, ELN, TFRC, MAGEA12, ADAM12, SMAD7, LMAN1, ABLIM1, STAG3, FKBP11, NEFM, MPO, PDGFD, PPFIA1, PFN2, UBE2H, CHGB, ABCB1, ACTR2, C1RL, BLNK, MYC, SUPV3L1

Link: https://ncbi.nlm.nih.gov/gene/3570
